Set: CPC013 VCAP 6H-BRD-K55071917-10.0
Species: Homo sapiens
Database: Enrichr library LINCS L1000 Chem Pert
Set type: genes differentially expressed after treatment with a drug or compound
Resource: https://clue.io/

Up-regulated or higher (19):
- ARTN (artemin)
- BABAM2 (BRISC and BRCA1 A complex member 2)
- BAX (BCL2 associated X, apoptosis regulator)
- BCAN (brevican)
- CALM1 (calmodulin 1)
- CCHCR1 (coiled-coil alpha-helical rod protein 1)
- CHKA (choline kinase alpha)
- CNOT6 (CCR4-NOT transcription complex subunit 6)
- CNTNAP1 (contactin associated protein 1)
- CREBL2 (cAMP responsive element binding protein like 2)
- DSG2 (desmoglein 2)
- EAF2 (ELL associated factor 2)
- ERG (ETS transcription factor ERG)
- ERG28 (ergosterol biosynthesis 28 homolog)
- FAM184A (family with sequence similarity 184 member A)
- H4C4 (H4 clustered histone 4)
- MTCL1 (microtubule crosslinking factor 1)
- TMCO1 (transmembrane and coiled-coil domains 1)
- UBE3C (ubiquitin protein ligase E3C)

Down-regulated or lower (42):
- PKLR (pyruvate kinase L/R)
- ITGA5 (integrin subunit alpha 5)
- PRR16 (proline rich 16)
- PRAMEF11 (PRAME family member 11)
- PPIA (peptidylprolyl isomerase A)
- OGT (O-linked N-acetylglucosamine (GlcNAc) transferase)
- HAVCR1 (hepatitis A virus cellular receptor 1)
- ELOVL6 (ELOVL fatty acid elongase 6)
- KCNA6 (potassium voltage-gated channel subfamily A member 6)
- HSPG2 (heparan sulfate proteoglycan 2)
- CDH6 (cadherin 6)
- DTNA (dystrobrevin alpha)
- PRDM2 (PR/SET domain 2)
- KCNQ2 (potassium voltage-gated channel subfamily Q member 2)
- ADAM17 (ADAM metallopeptidase domain 17)
- LOXL2 (lysyl oxidase like 2)
- PSMD10 (proteasome 26S subunit, non-ATPase 10)
- CNOT4 (CCR4-NOT transcription complex subunit 4)
- KCNA2 (potassium voltage-gated channel subfamily A member 2)
- PPFIBP2 (PPFIB scaffold protein 2)
- ITGA8 (integrin subunit alpha 8)
- TLR5 (toll like receptor 5)
- IL12A (interleukin 12A)
- EPS8 (EGFR pathway substrate 8, signaling adaptor)
- LGR4 (leucine rich repeat containing G protein-coupled receptor 4)
- BIRC3 (baculoviral IAP repeat containing 3)
- PGAM1 (phosphoglycerate mutase 1)
- CLN5 (CLN5 lysosomal BMP synthase)
- KIF18B (kinesin family member 18B)
- MVB12B (multivesicular body subunit 12B)
- KRT5 (keratin 5)
- KCNJ12 (potassium inwardly rectifying channel subfamily J member 12)
- PDE4DIP (phosphodiesterase 4D interacting protein)
- RRP1B (ribosomal RNA processing 1B)
- TAFAZZIN (tafazzin, phospholipid-lysophospholipid transacylase)
- BRD3OS (BRD3 opposite strand)
- APOF (apolipoprotein F)
- AK2 (adenylate kinase 2)
- WASHC3 (WASH complex subunit 3)
- KCNA10 (potassium voltage-gated channel subfamily A member 10)
- LGI2 (leucine rich repeat LGI family member 2)
- FASTKD5 (FASTK mitochondrial RNA regulator 5)
